Organism: Homo sapiens
Source: Enrichr library RNAseq Automatic GEO Signatures Human
Set type: genes differentially expressed between conditions of a GEO RNA-seq study

Up-regulated or higher (250):
ABHD4, AC127070.1, ACOT1, ACTG1P20, AL135787.1, ALDH1A3, ARB2A, ARHGAP1, ARL6IP1, ATP5MC1, ATP6V1F, ATXN1L, AXIN2, B4GALNT1, BARD1, BCL9, BCOR, BRK1, BSCL2, CABLES1, CAPRIN1, CASTOR2, CAV1, CCL2, CCNA2,
CDA, CDCA8, CDKN3, CERK, CKAP2, CKS2, CMTM8, CNOT11, COPS8, COXFA4, CSTF1, CTD-2514C3.1, CYP1A1, DAD1, DDIT4L, DEPDC7, DGCR6, DHRS3, DPM2, DTX3L, DUXAP8, DYNLL1, DYRK2, EEIG1, EFNA1,
EIF4EBP2, EIF5AL1, ELF1, ELK3, EXTL3, FAABTP, FAHD2CP, FAM111B, FAM171A1, FASTKD5, FBXO30, FGA, FOXO3B, GAN, GEMIN4, GET1, GIP, GLUL, GORASP2, GPRC5B, GTF3C2, H2BC10, H2BC12L, H2BC14, H2BC17,
H2BC18, H2BC21, H2BC3, H2BC4, H2BC7, H2BP1, H3C1, H3C12, H4C13, H4C2, H4C3, H4C4, H4C8, HEG1, HNRNPA0, HOXC4, IFIT1, IFIT3, ISY1-RAB43, ITGB6, JPT2, KIF20A, KLF9, KLHL15, KPNA2,
LBH, LITAF, LRR1, LRRC58, LRRC75A, MAP3K1, MED20, MED31, MMD, MT-ATP6, MT-ATP8, MT-CO1, MT-CO2, MT-CO3, MT-CYB, MT-ND1, MT-ND2, MT-ND3, MT-ND4, MT-ND4L, MT-ND5, MT-ND6, MT1X, MTATP6P1, MTCO1P12,
MTND2P28, MTND5P11, MTRNR2L10, MTRNR2L11, MTRNR2L12, MTRNR2L13, MTRNR2L4, MTRNR2L8, NDUFB1, NFIA, NINJ1, NOP10, NPY4R2, NRIP1, NT5DC2, NUP160, NUP37, NUSAP1, ORC1, PCDHGB2, PDK3, PDZD11, PDZD8, PEDS1-UBE2V1, PFKFB3,
PIGU, PIK3R3, PLAGL2, PLCH1, PLK1, PLLP, PRICKLE2, PSME2P2, PSMG2, PYURF, RAB5IF, RARB, RBM12, RBM14, RET, RHPN2, RIMBP3B, RIMBP3C, RMI1, RNF43, RP11-15K19.2, RP11-313P13.4, RP11-423H2.1, RP11-438J1.1, RPL12P38,
RPL37, RPL37A, RPL9, RPS29, RRM2, S100A11, SACK1D, SAMD9, SEC61B, SH3PXD2B, SKP2, SLC2A3P1, SLC44A3, SLC7A6, SLFN11, SMAD3, SMIM11, SNRPG, SNX3, SOX4, SP4, SPTBN5, SRP9P1, SRXN1, ST8SIA4,
STIL, STK17B, SUCLA2P1, SUPT4H1, TADA1, TAP2, TEX261, TGFB2, TIPARP, TLR3, TMBIM1, TMED7-TICAM2, TMEM106C, TMEM168, TMEM258, TMEM70, TNFAIP2, TNFRSF10D, TNFRSF1A, TNFSF10, TNS3, TOMM5, TOMM6, TRAM2, TRIAP1,
TRIM25, TRIM26, TSKU, TTI1, TUBA4A, TUBB, UBE2D1, UBL3, UNC119B, UQCR10, UTP4, VN1R108P, VPS25, WDR82, YWHAG, ZBED5, ZBTB20, ZBTB33, ZBTB6, ZC3HAV1, ZFHX4, ZFR, ZMAT3, ZNF267, ZNFX1

Down-regulated or lower (250):
A1BG, AARS1, ABCA1, AC002398.9, AC110926.4, ACSL3, ACSM2A, ADAMTS4, ADM2, AJUBA, ALDH8A1, ALK, ANGPTL4, ANKRD1, ANKRD36B, AREG, ARHGEF2, ARHGEF4, ARID5B, ARL2-SNX15, ASNS, ATF3, ATF4, ATP5MGL, BCAT1,
BCL2L2-PABPN1, BDNF, BHLHE40, BMS1P12, BMS1P17, BRSK1, C1DP1, C20orf204, C5AR2, C6orf141, CACNA1D, CAPRIN2, CARS1, CAVIN4, CBS, CCDC144BP, CCDC68, CCL16, CD55, CD84, CEBPB, CEBPG, CFAP92, CH507-9B2.4, CHAC1,
CHST6, CMKLR2, COL4A3, COL4A5, CORO7-PAM16, CPT1A, CRY1, CTB-167G5.6, CTC-260F20.3, CTD-2319I12.10, CTD-2566J3.2, DDIT3, DDIT4, DPPA4, DRAXIN, DUSP1, DUSP4, DUSP6, DYNC2I1, E2F3P2, EIF2S2P4, ENO1P1, EPHA2, FAM221A, FAM74A4,
FBLIM1, FCAR, FGFBP1, FN3K, FRMD3, GARS1, GDPD1, GJB7, GNE, GNRHR2P1, GOLGA2P10, GOLGA8T, GPCPD1, GPT2, HAMP, HERPUD1, HIF3A, HMGN2P6, HRNR, IFRD1, IKBKGP1, IL15, INHBE, IQCN, ITGA2,
ITIH5, ITPRID2, IZUMO1, JAG1, JDP2, KCNG4, KIF21B, KLF2, KRT19P1, LA16C-431H6.6, LAMB4, LDHBP1, LDLR, LEP, LIF, LILRB1, LRATD2, LRRD1, LURAP1, MARS1, MCTP1, MEFV, MGARP, MKRN5P, MSS51,
MTHFD2, MTND1P10, MYH15, MYZAP, NBPF26, NIBAN1, NKAP, NLRP1, NOSTRIN, NOX4, NPHP3-ACAD11, NSFP1, NUPR1, OFD1P1Y, OR11A1, OR11K1P, OR7D2, PCDH11Y, PCDHA6, PCDHA8, PCK2, PDK4, PGCKA1, PHC1P1, PHGDH,
PHLDA1, PLEKHG1, PLGLB2, PLIN2, PLIN5, PMAIP1, PMS2P6, PROM2, PSAT1, PSD4, PSPH, RAB39B, RAB43, RHOB, ROBO2, RP11-108O10.8, RP11-1275J23.3, RP11-146B14.1, RP11-152F13.13, RP11-231C14.4, RP11-235E17.2, RP11-346I3.2, RP11-347C18.1, RP11-432B6.3, RP11-435I10.4,
RP11-47I22.4, RP11-544M22.13, RP11-613M10.9, RP11-631M6.2, RP11-65B7.2, RP11-673C5.1, RP11-701H24.9, RP11-75L1.2, RP11-958N24.2, RP5-1099D15.1, RP5-864K19.6, SDHAP3, SEMA7A, SESN2, SHISAL2A, SLC17A1, SLC1A4, SLC24A4, SLC38A2, SLC44A3-AS1, SLC4A5, SLCO1C1, SMG1P2, SMIM11B, SNTB1,
SPATA31A7, SPDYE10, SPIB, SPIRE2, SRARP, SSTR2, STAC3, STAMBPL1, STC2, TARS1, TCIM, TERB1, THOC3, TIPE3, TMC1, TMC8, TMPRSS11B, TNK2, TPRXL, TRIB3, TRIM58, TRIM72, TRIM73, TRPC6, TSC22D3,
TSPAN10, TUBE1, TXNIP, TYRO3P, ULBP1, USHBP1, VAV1, VEGFA, VLDLR, XBP1, YARS1, ZACN, ZBTB8B, ZNF26, ZNF320, ZNF321P, ZNF322P1, ZNF439, ZNF554, ZNF660, ZNF665, ZNF793, ZNF814, ZNF85, ZNG1C

Gene list: Montelukast Counteracts Virus-Induced Multiplication GSE68673 3
Study: GSE68673
